# XMD-132

Organism: Homo sapiens
Source: Enrichr library LINCS L1000 Chem Pert Consensus Sigs
Set type: genes differentially expressed after treatment with a drug or compound
Resource: https://maayanlab.cloud/sigcom-lincs/#/Download

Up-regulated or higher (246):
FXYD5, RFC2, ID1, CYCS, NPTX1, ZNF395, GOT1, AUTS2, HOXC6, DTL, MAST3, RRM2, NFATC2IP, FKBP1A, SF1, DGCR8, MS4A3, SMC4, CA12, HSPA8, IPO9, SMAD1, TGFA, GRWD1, HNRNPD,
FXYD2, TIMCC, PTGER3, KCTD15, PTGER2, TEX261, CS, HDGF, TGFB1, FGFBP1, CUX1, GAREM1, NBEAL2, CHST15, FAM168B, MGLL, FCN1, TBL1X, SMG7, CST7, HNRNPH3, TCL1A, CARM1, CLC, WWC3,
MARCKS, SRM, DNAJA3, MGRN1, DDIT4, IGSF3, CBX5, DBN1, SMC1A, ARID1A, STK10, CPA3, MGAM, IFRD2, ARG1, FSD1, SLC7A1, SLC20A1, NSFL1C, FKBP4, PLK1, KLK11, PRKCA, PCDH9, DEFA4,
KIF11, ACOT7, SPINK5, CDH16, NOP56, IPO13, KLK12, ASF1B, AURKB, COTL1, TUBA4A, TFRC, CSNK2A1, S100A7, CITED2, KRT81, EFHD2, SUPV3L1, ENAH, CEP55, FARSA, CISH, FOXD1, HSPA1A, CTBP2,
TFPI2, SLC4A2, SEMA3C, HOXC10, PTPN3, RBP4, SH2D4A, POLE, IMP4, HNRNPAB, RNF167, MYBL2, SLC2A5, CCL5, SCD, MME, UBR4, BMP2, LIMK1, HOXB6, ESYT1, ATP2A3, CCDC86, NR2F2, PEG10,
NPTX2, NKG7, CRISP3, SLC2A6, ALB, EXO1, PLA2G4A, IL4R, ABCC5, PA2G4, ARHGEF4, MINK1, CHIT1, RASAL1, RTN1, ZFP36L1, MCM10, PAFAH1B1, MLEC, RIPK4, BLNK, MYBL1, PPIF, SPAG5, MPRIP,
MMP2, PALM, POU4F1, CD19, TIMELESS, PGAM1, KIF18B, AKR1C2, BASP1, TENT4A, CD79A, SERPINB2, CPSF7, PFKP, ELANE, DLX2, NR2F6, CYP1B1, FLG, HAL, BPI, PSMF1, SUZ12, ORC1, KRT1,
NR2F1, DDX11, VPREB3, FBXO21, DEFB1, BRD4, SLC7A7, KIF2A, ARNT2, DESI1, IDE, STC1, PRG2, NELL2, G0S2, CCL4, S100A12, TUBG1, TATDN2, GPI, CA2, MCM7, CLCA2, FOSL1, CDSN,
CTPS1, PTPN1, NOTCH2, PNN, GATAD2A, POU2AF1, TPSB2, CEACAM6, KCNG1, TARP, ADM, CALML3, PRTN3, ALDH3B2, GPRC5A, PIK3CD, ZYX, SIRPA, SF3B4, NCAPH, PRR13, WDTC1, FCHO1, CDC25A, PAX5,
SLC3A1, IL7R, GABRE, EMP2, PMM2, KLK10, STIP1, PSME3, PKD2, DGKD, HSPH1, CEACAM8, PXMP2, PFKFB3, MKI67, SLC38A1, POLA2, NUP188, HMGCS2, ESPL1, ANPEP

Down-regulated or lower (244):
A2M, ABCA8, ABI1, ACTN2, ACYP2, ADAMTS1, ADH5, AGA, AHR, ANG, ANKRA2, ANKRD10, ANOS1, ANXA5, APLP2, APOD, AQP4, ARHGEF3, ARL6IP5, ARMCX2, ARMCX6, ARPP19, ASAH1, ATF3, BAG2,
BAG4, BDH2, BEX4, BHLHE41, CAMLG, CCDC28A, CCN2, CCNG1, CCNG2, CD14, CD59, CD99, CDKN1B, CDKN2A, CGRRF1, CHN2, CLN5, CLU, COG5, COMMD3, COPS7A, CPVL, CRIP1, CRY1, CRYAB,
CRYL1, CXCL14, CXCL5, CXCL8, CYBA, CYBRD1, DAPK1, DDX60, DLK1, DMAC2L, DNAJB9, DNAJC12, DRC9, DUSP10, ECI2, EFNB2, EGR2, EHF, EIF1AY, EMP1, ENPP1, F13A1, F8, FABP5, FAM8A1,
FBXO11, FBXO3, FCGRT, FN1, FUCA1, GABARAPL2, GABRP, GAS1, GDF15, GFAP, GMDS, GPM6A, GPR183, GPX7, GSTA4, GSTO1, GTF2H5, HBP1, HEBP2, HLA-B, HMGN4, HNMT, HNRNPH2, HS3ST1, HSD17B8,
HSF2, ICA1, IFI27, IFI44, IFI44L, IFI6, IFIT1, IFITM1, IFNGR1, IGBP1, IQCK, ISG15, ITM2A, JMJD1C, KCNN2, KLHL24, KLHL41, KRAS, KRT19, LAMP2, LAMTOR3, LGR5, LMBRD1, LMCD1, LPAR1,
LUM, LXN, MAB21L2, MAGED2, MANSC1, MAP7, MARCKSL1, MB, METRN, MEX3C, MGST2, MGST3, MLF1, MRPS30, MSRB2, MX1, MYBPC1, MYO6, NAMPT, NDUFA1, NEDD9, NES, NEU1, NFIL3, NR1D2,
NXT2, OAS1, PAIP1, PDE4DIP, PDLIM3, PHYH, PJA2, PLA2G2A, PLA2G4C, PLEKHB1, PLP1, PLSCR4, PLTP, PPP1CB, PPP1R2, PROM1, PTN, RAB11FIP1, RAB40B, RAB4A, RAMP1, RANBP9, RARRES1, RB1CC1, RBP1,
RELN, RGCC, RHOA, RNASE1, RNMT, RP2, RPS4Y1, RSL24D1, RTN2, S100A2, SAR1B, SAT1, SCRG1, SELENOP, SERINC1, SERPINA3, SERPINB1, SERPINB6, SERPINF1, SGCB, SH3BGR, SH3BGRL, SH3YL1, SHTN1, SIRT5,
SKP1, SLC1A1, SLC2A10, SLC39A6, SORD, SPARCL1, SRGN, SRPX, SSPN, SSR3, STEAP1, STK38L, SUB1, TBX3, TCEAL9, TCIM, TCTN1, TENT5A, TFPI, TIPARP, TM4SF1, TMEM267, TMEM59, TNFAIP6, TNFSF10,
TNNI1, TRIM22, TSC22D3, TSPAN1, TSPAN13, TSPAN8, TSPYL4, TUBA1A, TXNIP, UBE2E1, UXT, VIM, VWA5A, WASHC3, WDR7, YPEL5, ZMAT3, ZNF226, ZNF32
